Organism: Homo sapiens
Source: Enrichr library LINCS L1000 Chem Pert
Set type: genes differentially expressed after treatment with a drug or compound
Resource: https://clue.io/

Up-regulated or higher (24):
- ADAMTS8 (ADAM metallopeptidase with thrombospondin type 1 motif 8)
- ARHGAP19 (Rho GTPase activating protein 19)
- ARHGAP28 (Rho GTPase activating protein 28)
- ARL6IP4 (ARF like GTPase 6 interacting protein 4)
- ATP2A3 (ATPase sarcoplasmic/endoplasmic reticulum Ca2+ transporting 3)
- ATP6V0C (ATPase H+ transporting V0 subunit c)
- BNC2 (basonuclin zinc finger protein 2)
- BPESC1 (blepharophimosis, epicanthus inversus and ptosis candidate 1)
- CD86 (CD86 molecule)
- CEP104 (centrosomal protein 104)
- CLCNKB (chloride voltage-gated channel Kb)
- DENR (density regulated re-initiation and release factor)
- DPYSL4 (dihydropyrimidinase like 4)
- GAS2 (growth arrest specific 2)
- IQCH (IQ motif containing H)
- KIF14 (kinesin family member 14)
- KNL1 (kinetochore scaffold 1)
- NYX (nyctalopin)
- POLR3F (RNA polymerase III subunit F)
- PPID (peptidylprolyl isomerase D)
- PTPN13 (protein tyrosine phosphatase non-receptor type 13)
- SLC29A1 (solute carrier family 29 member 1 (Augustine blood group))
- SLC38A7 (solute carrier family 38 member 7)
- ZFAND5 (zinc finger AN1-type containing 5)

Down-regulated or lower (33):
- ACAT2 (acetyl-CoA acetyltransferase 2)
- ACOX3 (acyl-CoA oxidase 3, pristanoyl)
- ADAM17 (ADAM metallopeptidase domain 17)
- ADRB2 (adrenoceptor beta 2)
- AKAP13 (A-kinase anchoring protein 13)
- ALDH7A1 (aldehyde dehydrogenase 7 family member A1)
- ARHGEF17 (Rho guanine nucleotide exchange factor 17)
- ARSD (arylsulfatase D)
- ATG9A (autophagy related 9A)
- ATP2B2 (ATPase plasma membrane Ca2+ transporting 2)
- BASP1 (brain abundant membrane attached signal protein 1)
- CAPN10 (calpain 10)
- CASP5 (caspase 5)
- CDK19 (cyclin dependent kinase 19)
- COPZ1 (coat protein complex I subunit zeta 1)
- CYP4A11 (cytochrome P450 family 4 subfamily A member 11)
- DLEC1 (DLEC1 cilia and flagella associated protein)
- DPT (dermatopontin)
- DYRK2 (dual specificity tyrosine phosphorylation regulated kinase 2)
- EPAS1 (endothelial PAS domain protein 1)
- GCLC (glutamate-cysteine ligase catalytic subunit)
- HBS1L (HBS1 like translational GTPase)
- HMBS (hydroxymethylbilane synthase)
- HMGCS1 (3-hydroxy-3-methylglutaryl-CoA synthase 1)
- IL6ST (interleukin 6 cytokine family signal transducer)
- KIR3DL1 (killer cell immunoglobulin like receptor, three Ig domains and long cytoplasmic tail 1)
- KRT5 (keratin 5)
- LIN7A (lin-7 cell polarity scaffold A)
- LSR (lipolysis stimulated lipoprotein receptor)
- LUM (lumican)
- RETREG2 (reticulophagy regulator family member 2)
- TBC1D1 (TBC1 domain family member 1)
- TIMM17B (translocase of inner mitochondrial membrane 17B)

Set: CPC020 PC3 24H-BRD-K44276885-10.0
